# TPBG

Organism: Homo sapiens
Source: CM4AI KOLF21J CRISPRi Gene Perturbation Atlas, Harmonizome

Up-regulated genes (222):
LMNTD1 VAX2 TREM2 PGAM5 BORA TIAM1 SLC22A10 GOLGA6D STING1 TMOD3 DTX4 MLANA ASPN OR13H1 OR2L5 BTNL3 DHH RTN4RL1 ABCC9 TNFSF13 SLC34A2 CXorf58 DQX1 JAML MAS1
ACTB MIXL1 OAS1 ASCL5 MYOM3 PDZD9 BTBD19 MAEL LGALS4 TMIGD3 C2orf78 CCR3 SLC7A4 MS4A4A LGALS14 CFHR3 MOXD1 RPN1 ZNF565 AANAT APOL1 BPIFB1 VEGFA SH2D6 TBX3
ZMYND10 ZACN PIK3C3 RASIP1 TCERG1L C5orf15 ITGB7 COL17A1 IL2RA SP6 MYF6 NR0B1 MS4A15 SPMIP7 AQP6 TMPRSS11A TBC1D3I NXPH3 SCYL3 SYCE3 STARD6 CERK ITGBL1 SLC22A7 CCDC152
IZUMO3 BRD1 SPPL2A ERMN XPNPEP2 PKHD1 WDR87 H2BW2 SMIM30 TNFRSF14 ACY3 SLC5A1 SLC26A1 CTDSP1 EPB42 LPO AKNAD1 EMCN CFAP161 SLC26A4 LRRN4CL PPP1R14D DMXL1 GPRASP3 BDKRB1
MORC1 GZMM XCL1 THSD7A OR51I2 RND2 ADAM18 TFDP3 XAF1 DLL4 CBX6 CACNG3 FCMR SOST PRICKLE4 ARMH2 GIPC3 HMCN1 GCGR SHBG NRSN1 C2orf80 C11orf16 AMELX LGALS2
ERI1 SMAD6 CLRN1 ALS2 FGF23 OR52K2 GMNC C6orf58 ATXN7L3 TNR SLC25A31 MYO1G AADACL4 SPNS3 NPC1L1 NEUROD2 POTEI GOLGA8T AWAT1 HKDC1 BSND NGB CD52 PBRM1 EGR3
CCDC190 STOML3 NMUR2 DBNDD2 ENDOU SAMD7 SHOX2 KCNE4 OSTC SUN3 CRYGN GPX1 CRH KLK15 HTR5A PAX9 MCM9 RBM20 SLC28A3 DEFB124 TTC9B IBSP TLR4 GPT CAPZA2
P2RX3 KNG1 CD69 CHRM4 ANGPTL5 KASH5 GP1BB EVI2A RRAS2 GALNT5 TMC2 FBXO11 PRSS57 CSNK2A3 GLOD5 KLK6 SLITRK4 ASIC1 SEMG1 ZNF879 OR51M1 CLEC3A MRPL57 TBC1D3L BRD10
EDN1 SLC22A23 GBP2 MTA3 CDK6 CDCP2 NPHP1 SIGLEC16 PLA2G2D ALG1L2 BMP7 STRN3 PSAPL1 KDF1 ZNF133 KLHL6 UMOD LRRC63 ZNF793 RNF6 IKBKB NPPA
